CPC005 A549 6H-nsc 119889-10.0
Homo sapiens, Enrichr library LINCS L1000 Chem Pert

Set type: genes differentially expressed after treatment with a drug or compound
Resource: https://clue.io/

Up-regulated or higher (21):
KRT5 ELK4 ETF1 DSP CACNB1 IER3 ABCE1 ATP8A1 CAST AKAP13 CD4 MTERF3 ARHGEF16 MAPKBP1 ALDOC CD3G SPR KCNMA1 KCNK15 DDX27 GGCX

Down-regulated or lower (33):
- SNX11 (sorting nexin 11)
- GSTZ1 (glutathione S-transferase zeta 1)
- APEH (acylaminoacyl-peptide hydrolase)
- ATF4 (activating transcription factor 4)
- TEAD3 (TEA domain transcription factor 3)
- FGA (fibrinogen alpha chain)
- ELAC2 (elaC ribonuclease Z 2)
- GDI2 (GDP dissociation inhibitor 2)
- DOCK6 (dedicator of cytokinesis 6)
- CORIN (corin, serine peptidase)
- ARL4C (ARF like GTPase 4C)
- ACO2 (aconitase 2)
- PAGR1 (PAXIP1 associated glutamate rich protein 1)
- NOLC1 (nucleolar and coiled-body phosphoprotein 1)
- SOX11 (SRY-box transcription factor 11)
- VAT1 (vesicle amine transport 1)
- AOAH (acyloxyacyl hydrolase)
- DDX10 (DEAD-box helicase 10)
- AP3S2 (adaptor related protein complex 3 subunit sigma 2)
- ANXA11 (annexin A11)
- OSER1 (oxidative stress responsive serine rich 1)
- CRTAP (cartilage associated protein)
- CPNE6 (copine 6)
- AASS (aminoadipate-semialdehyde synthase)
- ATP5F1D (ATP synthase F1 subunit delta)
- FOSL1 (FOS like 1, AP-1 transcription factor subunit)
- ARPP19 (cAMP regulated phosphoprotein 19)
- BAD (BCL2 associated agonist of cell death)
- IPO13 (importin 13)
- DMAC2 (distal membrane arm assembly component 2)
- RPL18 (ribosomal protein L18)
- KRT10 (keratin 10)
- GNAT1 (G protein subunit alpha transducin 1)
